# pronetalol-4104

Organism: Homo sapiens
Source: Harmonizome dataset CMAP Signatures of Differentially Expressed Genes for Small Molecules
Set type: small molecule perturbation
Association: gene-small molecule associations by differential expression of gene following small molecule perturbation
Measurement: gene expression by microarray

Increased expression (100):
- ABCA7 (ATP binding cassette subfamily A member 7)
- ADAM12 (ADAM metallopeptidase domain 12)
- ADAM29 (ADAM metallopeptidase domain 29)
- ADAM7 (ADAM metallopeptidase domain 7)
- ADCK2 (aarF domain containing kinase 2)
- AHNAK2 (AHNAK nucleoprotein 2)
- APOH (apolipoprotein H)
- ATXN2L (ataxin 2 like)
- BCL3 (BCL3 transcription coactivator)
- C5AR2 (complement C5a receptor 2)
- CACNA1H (calcium voltage-gated channel subunit alpha1 H)
- CACNB4 (calcium voltage-gated channel auxiliary subunit beta 4)
- CAMK1 (calcium/calmodulin dependent protein kinase I)
- CCDC68 (coiled-coil domain containing 68)
- CD58 (CD58 molecule)
- CHI3L1 (chitinase 3 like 1)
- CPQ (carboxypeptidase Q)
- CUL3 (cullin 3)
- CYP7B1 (cytochrome P450 family 7 subfamily B member 1)
- DCTN2 (dynactin subunit 2)
- DEPDC5 (DEP domain containing 5, GATOR1 subcomplex subunit)
- DLGAP4 (DLG associated protein 4)
- DPH5 (diphthamide biosynthesis 5)
- DSG3 (desmoglein 3)
- EEF1D (eukaryotic translation elongation factor 1 delta)
- EFNB3 (ephrin B3)
- ELOVL2 (ELOVL fatty acid elongase 2)
- ELSPBP1 (epididymal sperm binding protein 1)
- EN1 (engrailed homeobox 1)
- FBXW4P1 (F-box and WD repeat domain containing 4 pseudogene 1)
- FEZ1 (fasciculation and elongation protein zeta 1)
- FLOT1 (flotillin 1)
- FRZB (frizzled related protein)
- FSCN3 (fascin actin-bundling protein 3)
- FXYD5 (FXYD domain containing ion transport regulator 5)
- GABRA2 (gamma-aminobutyric acid type A receptor subunit alpha2)
- GAD1 (glutamate decarboxylase 1)
- GAS7 (growth arrest specific 7)
- GFI1 (growth factor independent 1 transcriptional repressor)
- GNAO1 (G protein subunit alpha o1)
- GPR143 (G protein-coupled receptor 143)
- GRM1 (glutamate metabotropic receptor 1)
- GSTM5 (glutathione S-transferase mu 5)
- HCG4 (HLA complex group 4)
- HCN4 (hyperpolarization activated cyclic nucleotide gated potassium channel 4)
- ICOS (inducible T cell costimulator)
- IGF1R (insulin like growth factor 1 receptor)
- IKZF1 (IKAROS family zinc finger 1)
- LAMC2 (laminin subunit gamma 2)
- LOXL3 (lysyl oxidase like 3)
- MAL (mal, T cell differentiation protein (MAL blood group))
- MAPK7 (mitogen-activated protein kinase 7)
- MATN3 (matrilin 3)
- MMP13 (matrix metallopeptidase 13)
- MORC1 (MORC family CW-type zinc finger 1)
- MS4A1 (membrane spanning 4-domains A1)
- MYL10 (myosin light chain 10)
- NFKBIB (NFKB inhibitor beta)
- OR2F1 (olfactory receptor family 2 subfamily F member 1)
- OR2H2 (olfactory receptor family 2 subfamily H member 2)
- PAPPA2 (pappalysin 2)
- PCNX1 (pecanex 1)
- PCSK6 (proprotein convertase subtilisin/kexin type 6)
- PDE1C (phosphodiesterase 1C)
- PDGFRA (platelet derived growth factor receptor alpha)
- PLLP (plasmolipin)
- PLXNA2 (plexin A2)
- PRKCQ (protein kinase C theta)
- PTHLH (parathyroid hormone like hormone)
- RAC2 (Rac family small GTPase 2)
- RARRES2 (retinoic acid receptor responder 2)
- RND1 (Rho family GTPase 1)
- RPL14 (ribosomal protein L14)
- RRP12 (ribosomal RNA processing 12 homolog)
- RSU1 (Ras suppressor protein 1)
- SECTM1 (secreted and transmembrane 1)
- SH3BP2 (SH3 domain binding protein 2)
- SLC2A5 (solute carrier family 2 member 5)
- SLC34A2 (solute carrier family 34 member 2)
- SLC35E2A (solute carrier family 35 member E2A (pseudogene))
- SLC39A9 (solute carrier family 39 member 9)
- SPINK1 (serine peptidase inhibitor Kazal type 1)
- STS (steroid sulfatase)
- SUGP1 (SURP and G-patch domain containing 1)
- SULT1E1 (sulfotransferase family 1E member 1)
- SYNE1 (spectrin repeat containing nuclear envelope protein 1)
- SYP (synaptophysin)
- SYT11 (synaptotagmin 11)
- TBC1D2 (TBC1 domain family member 2)
- TCF3 (transcription factor 3)
- THNSL2 (threonine synthase like 2)
- TMEM144 (transmembrane protein 144)
- TRIM38 (tripartite motif containing 38)
- TSC22D4 (TSC22 domain family member 4)
- UBOX5 (U-box domain containing 5)
- VSIG4 (V-set and immunoglobulin domain containing 4)
- WSCD1 (WSC domain sialate O sulfotransferase 1)
- ZBTB7A (zinc finger and BTB domain containing 7A)
- ZNF318 (zinc finger protein 318)
- ZNF532 (zinc finger protein 532)

Decreased expression (96):
A1CF, ABHD4, ACTL8, AGPAT3, ALPK1, ALS2CL, ARHGDIG, BMP15, BRINP2, CBX8, CCDC85C, CCNT1, CDADC1, CDHR2, CGA, CHST10, CPA4, CRIP1, CTDP1, CUZD1, DAPP1, DCAF13, DCAF16, DHX35, DNAJC3,
DRAP1, EIF2S3, ELP6, FAABTP, FKBP10, GINS4, GTF2A1, GUSBP3, H1-3, H2AC14, H3C6, H4C3, H4C6, HIRA, HLA-J, HOXB2, IFI6, ITIH2, JHY, KCNS1, KDM5C, LRP2, MFSD11, MGC12488, MIS18BP1,
MYL5, NAA80, OPA3, OTUB2, PCDHGB5, PLEKHB1, POMT2, PRR14L, PRRG4, PRSS53, RALGPS2, RAMP1, RASSF8, RFX7, RNASEL, RNF126P1, RPL10L, SAMD9, SKA1, SLC9A2, SMAD5, SMG1, SPRYD7, STK16, SULT2B1,
SUZ12P1, TAOK1, TEAD1, TEP1, TET3, TGFBRAP1, TMEM209, TRIM16, TUBA3D, USP36, UTP20, VASP, VGF, VIM, XDH, XRCC2, ZFTRAF1, ZNF134, ZNF652, ZNF74, ZNF747
